Organism: Rattus norvegicus
Source: Enrichr library TG GATES 2020
Set type: genes differentially expressed in rat or human cells and tissues after a compound
Resource: https://toxico.nibiohn.go.jp/english/

Genes (169):
Acly, Acmsd, Alas1, ALDR5, Anapc2, Apob, Apobec1, Arhgap11a, Arhgef26, Arih1, Arl8b, Aspm, Aurka, Aurkb, Axin2, Baiap2l1, Bambi, BCL2A1A, Birc5, Bub1, C5l1, Capg, Ccdc66, Ccl24, Ccna2,
Ccnb1, Ccnb2, Cdc20, Cdc42ep4, Cdca3, Cdkn3, Cimap1b, Cks2, Clock, Csgalnact1, Cyp17a1, Dio1, Dll1, Dnajb1, Dpy19l4, Dusp5, Ect2, Edem1, Edil3, Eif2ak4, Eml1, Epha4, Esm1, Fam111a, Fasn,
Gbgt1, Gck, Got1, Gpr68, Hamp, Herpud1, Hmgcr, Hmmr, Hsdl2, Hycc2, Igsf6, Il13ra2, Il1a, Il6r, Inhba, Ip6k2, Irf1, Irs3, Jund, Kcnk5, Kif20a, Kif20b, Klf13, Klf3, Klf9,
Cdk1, LOC684841, Lpin1, Lysmd4, Mal2, Marveld1, Mbp, Mki67, Msl3l2, Nap1l5, Nedd9, Nfe2l2, Nfil3, Nr1d1, Nr1d2, Nusap1, Osgin1, Pabpc1l2a, Parpbp, Pbk, Pclaf, Pde4b, Per2, Pklr, Pla2g2a,
Plscr1, Plvap, Pmp22, Polg2, Ppara, Prc1, Prkcb, Proser2, PRSS43, Prtg, Pspc1, Pttg1, Racgap1, Rapgef4, Rapgef5, Rasd1, Rbl1, Rell1, Rgs16, Rhpn2, Rnf125, Rprm, RT1-CE5, Rt1-ec2, Sack1d,
Scd, Sgk1, Shcbp1, Sik1, Siral2, Skil, Slc1a3, Slco1a4, Spc24, Spc25, Stambpl1, Stard13, Tcf19, Tfcp2l1, Tgoln2, Thoc2, Thoc5, Tjp1, Tkfc, Tle1, Tom1l2, Top2a, Tp53inp1, Trib3, Tsc22d1,
Tsku, Tstd3, Ttc8, Ttk, Tubb6, Ube2c, Ube4a, Ugt2b, Ugt2b1, Ugt2b34l1, Zcchc12, Zfp189, Zfp212, Zfp354a, Zfp608, Zfp618, Zfp770, Zfp90, Zscan5b

Gene list: 24hr disopyramide
